Organism: Homo sapiens
Source: Harmonizome dataset LINCS L1000 CMAP Chemical Perturbation Consensus Signatures
Set type: small molecule perturbation
Association: gene-small molecule associations by differential expression of gene following small molecule perturbation
Measurement: gene expression by L1000 assay

Increased expression (196):
FEZ1 ASCC3 PIGZ MBD1 SORBS1 IFI27 SLC46A3 CIDEA AOC3 MMD SOHLH2 GNAL ADGRG2 COLEC12 TIE1 RAMP2 CADM3 CCND3 PNMA1 H2BC21 TUBG1 EBNA1BP2 TMEM74B ATP5IF1 LYVE1
SLC30A9 CIDEC TMEM109 TIMP2 SEMA4C HADHA CDH5 PSME1 GFRA3 IFITM1 ETNK2 TAX1BP3 ERMP1 B4GAT1 OAS2 STOM FBLN1 BLVRA DECR1 CPT2 CCNA1 PARP1 ELAC2 NDUFS6 HACD2
MMP10 SP110 NSG1 ACSL1 MICB FAT4 PTGER4 RUNX3 SPON1 MAF PHKG2 GPX3 APOH SERPINA5 GPR137B LGALS14 DKK4 SEMA3G VWF PRKAR2B PPM1H GYG2 QKI ZDHHC14 COX6C
HS2ST1 PRKCB STK10 SELENBP1 SH3GL3 TFAP2A TMEM50A SNRK BST2 SOD3 KCNMB2 LCP1 HP TRAFD1 HDAC1 SOX18 SMPD3 ATMIN PITPNA ARHGEF15 CSHL1 ITGAL GLB1 CDIPT HLTF
ITGB7 NRDC ISOC1 APOB SP2 MPZL1 PKIA KIAA0232 SPOCK2 GAA NID1 ECH1 IRF2 CDK17 ADH5 SV2C HBBP1 FAM111A SMPD1 LDHA GMPR NENF PDZD2 SSTR4 ABCD3
IL22 CD8B LIMS3 ATP6AP1 SEZ6L2 MAP4K1 FMNL1 DROSHA C5orf22 EMCN ANKRD40 TMSB10 PCDH7 SLC30A1 IFI6 PSME2 DAG1 CDK5R1 TENM3 SNX10 UFM1 APEH YBX2 PCMT1 CYP1A1
CSH1 MFNG HECA SOCS2 TDO2 IP6K2 SDC3 PITRM1 ITM2A TUBA3D UBE2L6 ELMO2 CFI CALCB KLRK1 SPARC PDZK1 EBI3 ACRV1 PHTF2 APOD HOXC13 RNF4 ELOVL6 TAB2
RALYL ZNF329 ROBO4 S1PR1 STK3 CD70 ITPKB SLCO2A1 PLIN1 ACTL7A TAP1 CDC25B MPDZ GPM6A ZNF606 RLN1 HABP4 MOB1A SNCA ERG28 C9orf78

Decreased expression (238):
ADM, VEGFA, MILR1, EIF4EBP1, ZNF93, CAPG, ZNF202, MYC, ABCB7, PPFIBP2, CSF2RA, DCAF17, RASA2, FAM13A, SIGLEC15, GTPBP10, HK2, YAP1, DCAF13, ARHGAP22, DENND4A, LRP5L, ANKRD6, AGTR2, TASOR2,
LARP6, LRIG2, QTGAL, MDM4, NOP2, MAP3K20, FOXE1, RSL1D1, CEP83, MORF4L2, DET1, KAT2A, RETN, SMIM2, MAP3K7CL, NOC3L, NLRP3, OR2B2, CCNB1IP1, CDY1, ATP1B4, USP49, GABPA, SLC4A4, HEXA-AS1,
LOC100130331, GLRA1, TREM1, TSPAN2, OR2B6, LINC00472, CAPN6, DDX47, SDR39U1, LTF, PPAN, GNL3, TLR5, CYP20A1, SERPINI2, TTLL4, SH2D4A, CEBPG, DPY19L2P2, MYOG, PPP1R3C, SYNJ2, ARHGEF28, UBIAD1, NUFIP1,
TERF2, RAB3GAP1, GRWD1, LRRC37A4P, ZNF239, ADCY8, SNRPN, ZFP37, MPO, LRAT, IFT46, WDR74, RAD51B, THUMPD2, HRK, BMPR1B, ZXDB, KRT12, MORC1, DNAJC10, LONP1, EIF3G, CLCN5, OXSR1, PIH1D1,
ZNF85, SPPL2B, QSER1, MOG, ATF6, IGBP1, ECSIT, HRH4, CGREF1, SREK1, HTR1E, POLI, TSHR, SERPINB5, ANKRD49, BCL2L11, CDK3, AZU1, S100A7, DDX42, TRMT11, LILRA2, KRT37, TAF1B, CD82,
BID, ZNF74, MTHFS, TXLNG, CRACDL, HTR7P1, OR2W1, IMPG2, NSMCE4A, NDUFAF7, TAS2R3, CCDC82, ANXA10, MRGBP, PRDM16, TCEA1, PCID2, PLAAT2, TNFSF15, UAP1L1, PUS1, TAF9, LINC00339, AMPD3, SFI1,
LRP2, MAK16, LDAF1, HTN3, DHFRP3, RBM28, ERLIN2, MAGI2, ZNF33B, ZC4H2, UBE2E1, RAB38, MRPL46, CYP2R1, UCN, TBC1D8B, IGFBP3, MUSK, ORC2, SMAGP, MEFV, DDX31, LAD1, QTRT1, HMGA2,
RPL27A, KCNK5, MOBP, ATG10, NOP10, HLA-DQA1, HES1, HEBP2, POLR2C, SRPRB, RAB20, LINC00115, MIS18BP1, CYREN, TFAP2B, LAMA1, GGA2, POLR1F, LYRM4, ALPK3, HNMT, MROH9, TIMM8A, ADORA2B, AK2,
SLC25A37, ZNF253, TFB1M, VRK2, EEF1AKMT3, HIPK3, PITX2, FXYD2, HTN1, STC2, FCF1, DHX35, ZZZ3, NAT9, PAM16, ABCA11P, ZNF280D, FHIT, ARMCX1, PDK1, OGFRL1, MPHOSPH6, IL36R, CPLX2, APIP,
ZNF37BP, PCDHGB6, PCDH11X, H1-0, RAB36, ZNF593, ATG7, STK16, MLST8, PNLIP, IGF2BP1, REPS1, GSPT2

Gene list: BRD-K36764776
